# Integrator Subunit 12 Synthesis GSE80386 2

Organism: Homo sapiens
Source: Enrichr library RNAseq Automatic GEO Signatures Human
Set type: genes differentially expressed between conditions of a GEO RNA-seq study

Up-regulated or higher (250):
ABAT ABCB7 ABTB3 AC234582.1 ACAP3 ACE2 ADAM28 AK4 ALDOA ANKFY1 ANKRD13A ANKRD37 ANO4 APOL1 APOL2 APOL3 ARHGAP23 ARHGEF19 ARL14 ARMC8 ASB13 ATAD2 ATAD5 B2M BNIP3
BST2 BTN3A2 BTN3A3 C1R C1S C3 CALCRL CALHM5 CALM3 CARD16 CASP1 CBR3 CCDC24 CCDC88C CCNB3 CCND3 CD40 CD74 CFH CIDEB CKAP2 CLSPN CNP COL8A1 CTNNA3
CTSO CUTC CYTH3 DICER1 DNAJA1 DNMBP DPYD DTX4 DUOX2 E2F8 EEF2K EFEMP1 ENDOD1 ENO1 EPHA1 EXOC7 FAT2 FKBP5 FKBP7 FLOT2 FNIP2 FRK FRRS1 FURIN GABRE
GBP2 GBP3 GJA5 GPD2 GPI GPR141 GRAMD1C GSDMC H2AC19 H2BC21 H2BC5 HAS3 HCAR2 HLA-B HPS3 HSPA1A HSPA1B IDH3A IFI27 IFI6 IFITM3 IL17RE IL1R1 IL1RAP JMJD8
KAT2A KCTD12 KCTD20 KCTD3 KDM4B KLHL3 KRTAP2-3 KYNU LGALS3BP LGALS9 LGMN LIPA LRG1 LTB4R MAML2 MAN1A1 MAOA MAP3K1 MAPK3 MCAM MCM10 MFSD2A MICAL3 MMP13 MMP28
MOV10 MPI MTF2 MUC1 NAPA NBEAL2 NDST1 NEK7 NFASC NFS1 NREP NUAK2 ORC1 P4HA1 PARP10 PCDH18 PCDH9 PDE7A PDK1 PDLIM1 PDZD2 PGAM1 PIK3R1 PLAAT4 PLOD1
PLXNA1 POLA2 PON2 PPP1CC PPT2 PRICKLE4 PRMT7 PSMA6 PSME1 PSTPIP2 PTGFRN PTK2B PTPN13 RASAL2 REC8 RFC3 RFX5 RIMKLB RIN2 RNF114 RNF38 RP11-61L23.2 RP11-686D22.7 S1PR5 SAA1
SAMD9 SCARA3 SCNN1A SECTM1 SEMA3F SERPINI1 SFXN1 SIDT1 SIX2 SKP2 SLC16A1 SLC16A3 SLC25A12 SLC27A3 SLC2A12 SLC37A2 SLC43A2 SLC44A2 SLC6A8 SLFN12 SLFN13 SMARCA5 SNX4 SP140L SPARC
ST14 STARD5 STARD7 STAT3 STOML1 STON2 SYNE2 TACC3 TACSTD2 TAPBP TAPBPL TARBP1 TATDN2 TBX1 TCAF2 TCIRG1 TFEB TGIF2 TLE4 TLR3 TLR6 TM4SF1 TMEM109 TMEM132A TMEM144
TMEM229B TNFSF10 TOMM40L TP53I3 TRAF4 TRERF1 TREX1 TRIB2 TRIM6 TTC22 TTC38 TUBB3 UBA7 VAV3 VGLL3 VSNL1 VWA1 ZDHHC18 ZGRF1 ZHX1 ZMYND8 ZNF107 ZNF362 ZNF367 ZNFX1

Down-regulated or lower (250):
TMEM230, ZHX2, SCG5, ITGAE, KIF5B, TMEM234, TBL1Y, OGG1, FLCN, ZDHHC4, FBXO22, DAZAP2, PRRC1, TRPA1, ESRP1, RNF10, SELENOH, PIGA, SUCO, SPG21, GPCPD1, TMEM167B, SLC39A7, SLC35A2, CANT1,
BEND7, MOSPD1, COPZ1, FIBP, SUGCT, USP12, UBLCP1, BAX, SPRING1, THUMPD1, STAG3L4, FUT3, KIF26B, SAMD4B, TCEAL4, TNFRSF10B, SLC33A1, C17orf107, HEY1, PTK6, NBR2, NKX2-8, RIDA, GOLGB1, SRPRB,
ATP5MJ, SGTB, DACT1, OSTC, AAK1, BHLHA15, FOLR3, FUBP3, CYP20A1, TRAPPC12, EIF3I, CFAP36, KIF1C, SELENOS, CAMTA1, CASK, ZNF664, HBS1L, MSRA, C1orf54, KRAS, TMED9, TSPO, LIG4, SNX24,
SSR1, BET1, TBC1D7, LURAP1L, BCL2, OTUD3, TMEM258, MNAT1, TIMM17A, DAD1, CDK2AP2, MANF, TFG, TMED2, PCNP, RNF181, SEC61B, CIAO2A, EXOSC6, MEF2D, GORASP2, SIRAL1, PTX3, U2AF1L4, WFS1,
ATP6V1C1, PDZD8, SF3B4, IFNWP19, DCP1B, SELENOF, ADCY1, ZNF83, ZNF460, SSR2, CSNK2A1, CYSTM1, SNX8, GOLPH3L, JMJD1C, EEF1B2, KCMF1, COX7A2L, EPB41L5, PLEKHM1P1, EDA2R, RPSA, TXNDC5, TEF, SLC9D1,
RP11-113D6.10, SLC20A1, SAP130, NPDC1, HS1BP3, NPAS2, SMIM29, WRAP73, SLIT3, INTS12, CFAP298, ATOSB, CSDE1, FAM168B, FEZ1, CPEB4, USP3, APOBEC3C, RNF20, CA5B, NRBF2, LPIN2, RPS6, RPS7, HINT1,
NIT1, IL18R1, SLC12A6, ZXDA, RPS6KA3, WDR41, MMGT1, PRR16, NR1D2, ATP2B1, TMA7, SEC11C, YWHAB, WDFY1, FICD, CEP20, RAPSN, TRIB1, HOMER2, ETF1, VAT1, RHOQ, EEF1A1, ELK1, TAX1BP1,
ASB1, TBC1D14, LSM14B, GDI1, VPS26A, ZNF562, RFLNB, SCAMP3, HLCS, AAGAB, MICALL1, MORN4, STK4, COX19, STAM, TIGAR, SCN9A, VIP, TAF9, FBXW11, LUC7L2, LY96, ARFGAP3, CLIP4, FOXA2,
PLEKHG1, DYRK3, SPTLC1, UBXN1, DNAJC21, WDR5B, COASY, RPLP0, FYN, WIPI1, HSPA9, DCBLD2, EIF1B, FAM204A, MFN1, HPS1, TMEM141, IL33R, TULP3, RWDD2A, C12orf57, PLPP5, ELOVL7, PER3, PCDHAC2,
MSC, TMX2P1, SEC22B, RESF1, RPS27A, FHL2, AMD1, ARF1, OST4, NIBAN1, MIF4GD, SMAD2, TRAM1, PARVA, MAP1LC3B, STK24, ULBP1, SLC25A51, DOCK11, OSCAR, BECN1, TPP1, MXD1, COMMD6, OSBP

Study: GSE80386
